Gene list: GSE116894_1_v_0_tle3_mouse
Species: Mus musculus (genes given as human orthologs)
Database: Harmonizome dataset RummaGEO Gene Perturbation Signatures
Description: control background strain c57bl/6 source inguinal white adipose differentiation state beige adipocytes tle3f/f creert2 etoh iwat svf vs tle3 ko background strain c57bl/6 source inguinal white adipose differentiation state beige adipocytes tle3f/f creert2 4 oh tamoxifen iwat svf (RummaGEO, )
Study: GSE116894
Link: https://rummageo.com/term-search?q=GSE116894
Set type: gene perturbation
Association: gene-gene perturbation associations by differential expression of genes across RNA-seq samples from NCBI GEO
Measurement: gene expression by RNA-seq

Increased expression (137):
- ACY3 (aminoacylase 3)
- ADAM11 (ADAM metallopeptidase domain 11)
- ADD3 (adducin 3)
- AKR1B1 (aldo-keto reductase family 1 member B)
- ALDH4A1 (aldehyde dehydrogenase 4 family member A1)
- AMACR (alpha-methylacyl-CoA racemase)
- ANKRD9 (ankyrin repeat domain 9)
- ARAP1 (ArfGAP with RhoGAP domain, ankyrin repeat and PH domain 1)
- ARHGAP26 (Rho GTPase activating protein 26)
- ARHGDIG (Rho GDP dissociation inhibitor gamma)
- ATF2 (activating transcription factor 2)
- ATP5MF (ATP synthase membrane subunit f)
- ATP5MJ (ATP synthase membrane subunit j)
- BCAT2 (branched chain amino acid transaminase 2)
- CCDC28B (coiled-coil domain containing 28B)
- CCS (copper chaperone for superoxide dismutase)
- CHCHD10 (coiled-coil-helix-coiled-coil-helix domain containing 10)
- CHCHD4 (coiled-coil-helix-coiled-coil-helix domain containing 4)
- CHCHD7 (coiled-coil-helix-coiled-coil-helix domain containing 7)
- CIB2 (calcium and integrin binding family member 2)
- CIDEA (cell death inducing DFFA like effector a)
- CIMAP1C (ciliary microtubule associated protein 1C)
- CLMB (calcimembrin)
- COQ5 (coenzyme Q5, methyltransferase)
- CORO1B (coronin 1B)
- COX5A (cytochrome c oxidase subunit 5A)
- CPN2 (carboxypeptidase N subunit 2)
- CRIP2 (cysteine rich protein 2)
- CST7 (cystatin F)
- CZIB (CXXC motif containing zinc binding protein)
- DDO (D-aspartate oxidase)
- DDX19B (DEAD-box helicase 19B)
- DES (desmin)
- DNAJC19 (DnaJ heat shock protein family (Hsp40) member C19)
- DYSF (dysferlin)
- EFNB1 (ephrin B1)
- EMC6 (ER membrane protein complex subunit 6)
- ERLN (endoregulin)
- FADS2 (fatty acid desaturase 2)
- FAM163B (family with sequence similarity 163 member B)
- FASTK (Fas activated serine/threonine kinase)
- FLRT1 (fibronectin leucine rich transmembrane protein 1)
- FMOD (fibromodulin)
- FNDC5 (fibronectin type III domain containing 5)
- FXYD1 (FXYD domain containing ion transport regulator 1)
- GCNT3 (glucosaminyl (N-acetyl) transferase 3, mucin type)
- GMPS (guanosine monophosphate synthase)
- GNGT2 (G protein subunit gamma transducin 2)
- GYPC (glycophorin C (Gerbich blood group))
- H1-8 (H1.8 linker histone)
- HIBCH (3-hydroxyisobutyryl-CoA hydrolase)
- HINT1 (histidine triad nucleotide binding protein 1)
- IMPDH1 (inosine monophosphate dehydrogenase 1)
- ISCA2 (iron-sulfur cluster assembly 2)
- KGD4 (alpha-ketoglutarate dehydrogenase subunit 4)
- L2HGDH (L-2-hydroxyglutarate dehydrogenase)
- LACTB (lactamase beta)
- LDB3 (LIM domain binding 3)
- LDHB (lactate dehydrogenase B)
- LEP (leptin)
- LETMD1 (LETM1 domain containing 1)
- LMCD1 (LIM and cysteine rich domains 1)
- LSM3 (LSM3 homolog, U6 small nuclear RNA and mRNA degradation associated)
- MAP2 (microtubule associated protein 2)
- MCCC1 (methylcrotonyl-CoA carboxylase subunit 1)
- MCRIP2 (MAPK regulated corepressor interacting protein 2)
- MFF (mitochondrial fission factor)
- MIB2 (MIB E3 ubiquitin protein ligase 2)
- MIPEP (mitochondrial intermediate peptidase)
- MOCS2 (molybdenum cofactor synthesis 2)
- MPND (MPN domain containing)
- MRPL13 (mitochondrial ribosomal protein L13)
- MRPL35 (mitochondrial ribosomal protein L35)
- MRPL46 (mitochondrial ribosomal protein L46)
- MRPS34 (mitochondrial ribosomal protein S34)
- MTFP1 (mitochondrial fission process 1)
- MTFR1L (mitochondrial fission regulator 1 like)
- MTPAP (mitochondrial poly(A) polymerase)
- MTX1 (metaxin 1)
- MYO5B (myosin VB)
- NAP1L5 (nucleosome assembly protein 1 like 5)
- NDUFA11 (NADH:ubiquinone oxidoreductase subunit A11)
- NDUFA5 (NADH:ubiquinone oxidoreductase subunit A5)
- NDUFAF4 (NADH:ubiquinone oxidoreductase complex assembly factor 4)
- NDUFB2 (NADH:ubiquinone oxidoreductase subunit B2)
- NDUFB8 (NADH:ubiquinone oxidoreductase subunit B8)
- NFASC (neurofascin)
- NOL4L (nucleolar protein 4 like)
- NOP10 (NOP10 ribonucleoprotein)
- OR6S1 (olfactory receptor family 6 subfamily S member 1)
- PCK1 (phosphoenolpyruvate carboxykinase 1)
- PERM1 (PPARGC1 and ESRR induced regulator, muscle 1)
- PKN1 (protein kinase N1)
- PLCB3 (phospholipase C beta 3)
- PLEKHG6 (pleckstrin homology and RhoGEF domain containing G6)
- POC5 (POC5 centriolar protein)
- PPA1 (inorganic pyrophosphatase 1)
- PPARGC1A (PPARG coactivator 1 alpha)
- PPARGC1B (PPARG coactivator 1 beta)
- PPP1R9B (protein phosphatase 1 regulatory subunit 9B)
- PRDX2 (peroxiredoxin 2)
- PRELID3B (PRELI domain containing 3B)
- PSME2 (proteasome activator subunit 2)
- PTPMT1 (protein tyrosine phosphatase mitochondrial 1)
- RAB5C (RAB5C, member RAS oncogene family)
- RBM38 (RNA binding motif protein 38)
- RBM39 (RNA binding motif protein 39)
- RDH13 (retinol dehydrogenase 13)
- RINT1 (RAD50 interactor 1)
- RMDN1 (regulator of microtubule dynamics 1)
- RND2 (Rho family GTPase 2)
- RNF139 (ring finger protein 139)
- S100A13 (S100 calcium binding protein A13)
- SCN3B (sodium voltage-gated channel beta subunit 3)
- SEPHS2 (selenophosphate synthetase 2)
- SH2B2 (SH2B adaptor protein 2)
- SIRT3 (sirtuin 3)
- SLCO4A1 (solute carrier organic anion transporter family member 4A1)
- SMOC1 (SPARC related modular calcium binding 1)
- SNX21 (sorting nexin family member 21)
- STK32B (serine/threonine kinase 32B)
- STRIP2 (striatin interacting protein 2)
- SUCLA2 (succinate-CoA ligase ADP-forming subunit beta)
- TBC1D16 (TBC1 domain family member 16)
- TFRC (transferrin receptor)
- TIMM17A (translocase of inner mitochondrial membrane 17A)
- TIMM50 (translocase of inner mitochondrial membrane 50)
- TLE3 (TLE family member 3, transcriptional corepressor)
- TLE5 (TLE family member 5, transcriptional modulator)
- TMEM120B (transmembrane protein 120B)
- TMEM147 (transmembrane protein 147)
- TMEM182 (transmembrane protein 182)
- TSPAN18 (tetraspanin 18)
- UBE2A (ubiquitin conjugating enzyme E2 A)
- UXT (ubiquitously expressed prefoldin like chaperone)
- WARS1 (tryptophanyl-tRNA synthetase 1)
- ZNF703 (zinc finger protein 703)

Decreased expression (213):
THBS1, COL4A5, QSOX1, RAB27B, DLG3, RETREG3, TBC1D2B, FLOT1, AHSG, FLVCR2, LDLR, CP, PRKD3, SEMA3D, CTSB, ANKH, LAMB1, ARHGDIA, KIF3A, RBM45, DDX6, NAV2, UHRF2, FOSL2, TGM2,
POR, PTPN5, ANXA6, GLG1, C4orf46, MED13L, UBQLN2, RGS3, TM9SF2, PRR11, IRS1, SC5D, TPBG, RRAS, NET1, PSAT1, MORC4, ANAPC15, ENPP2, LASP1, CSF3R, FYB2, AKAP3, LGR6, IL6R,
FLRT2, GPT2, CNOT8, WWTR1, ZNF804A, TXNDC5, RYBP, NID1, TMEM86A, GMDS, MAPKAPK2, SQSTM1, KANK2, LRRC8C, SEC61A1, NPNT, MBD2, RNF144B, PNRC1, MSN, SLC34A2, MMD2, NECAB2, RAB12, NRIP1,
INTS5, RBPMS, CILK1, TWSG1, EPHA3, PRRX1, CHST11, CAMKV, RAB7B, ZXDC, TRABD2B, ID2, NAPEPLD, MMP19, B3GALNT1, ZMIZ1, ITIH2, FAM110C, ITPRIPL1, P4HB, ZNHIT6, PKD1L1, NPR1, CTDSP1, NISCH,
SLCO5A1, PLEKHM1, HVCN1, THBS2, ADAM12, NEURL1, CCDC3, PLS3, CACNA2D1, TCIM, FGL2, TMEM165, STX2, HGF, GREM2, ADCY5, TRPC6, EHMT2, LY6G6D, SOCS2, RXRA, EYA1, AFF1, CENPH, NR4A1,
LRRC8E, SEMA3A, SLC23A2, LGALS3, SLC13A3, TWF1, DOCK8, SEPTIN8, CDH11, DKK2, CDC42SE1, CD164, HTRA1, LAMC1, TLK1, TGFBR2, FBXO30, FMO4, ULBP1, PEAK1, RPS27A, CIROZ, MEF2A, PSEN1, TNFAIP6,
TLCD4, RAC1, GREB1, ENTPD3, GOT1L1, ALPL, DHRS9, WIPI1, CMTM6, FOXC1, PGR, FAM110B, SLC40A1, CPED1, HIF1A, HSF2, CADPS, SEMA4B, TACC1, SCYL1, TGFBR3, DRAM1, ERRFI1, MYO1B, REPS1,
PLEKHH3, CYP19A1, SEL1L, CAP1, MTCL2, TRAF3IP2, ARHGAP18, IL1RN, ESM1, SEC24D, SPON1, UVRAG, DGAT2L6, UBE2H, NUDT4, RNF150, PITRM1, CRYAB, RAD18, RPRML, RDH10, PRDM2, GOPC, P4HA3, NEB,
PAPPA, IL4R, ESYT2, USP47, NAGK, SFRP4, TLR4, SH3BGRL2, RAP1B, TRPS1, PDE3A, BLTP3B, ZBTB8B
